Gene list: CRCGN015_MCF10A.WT.HP_24H:P15
Species: Homo sapiens
Database: Harmonizome dataset Carcinogenome Chemical Perturbation Carcinogenicity Signatures
Description: uracil mustard 11.27 um perturbation at 24 h in MCF10A.WT.HP (Carcinogenome)
Set type: small molecule perturbation
Association: gene-small molecule perturbation associations by differential expression of gene following small molecule perturbation
Measurement: gene expression by L1000 assay

Increased expression (186):
MSRA, INPP4B, RGS2, ST6GALNAC2, CDPF1, DUSP14, SPRR1B, HERC6, KRT6A, CASP2, INPP1, EPN2, SPRR1A, PYGL, LRP10, PPIC, MAMLD1, SPAG4, KRT16, STXBP1, ABHD6, ADO, SPRR2B, PCBD1, TGM1,
CA14, KRT34, CIDEB, ASCC3, DDX60, NAGK, CXCR4, FCER1A, HERC1, GRN, CAPN1, TMPRSS11D, STAT2, S100A14, LYPD3, KRT6B, SYPL1, CALCOCO1, SLC12A6, USP6, CLCA2, MICALL1, IVL, LGALS7B, TICAM1,
ZNF365, ITGB7, SLC2A6, SPATA20, IL1RN, CDK2, SH3GLB2, DSG3, ALS2CL, IKZF1, SERPINB13, ULBP2, LY6D, SERPINB3, EPHX3, SYTL2, ADRB2, RAPGEFL1, NEO1, FIS1, GATA3, SERPINB2, SUGCT, SERPINB4, TBX19,
STX4, SPRR3, FBXW7, CLDND1, CRCT1, FAT2, OAS2, KRT13, DENND4B, NIPSNAP1, OXA1L, DNAJB6, MUC1, COMMD3, NR1H2, CUL1, TRIM22, TRAPPC14, GSTK1, AGR2, RHCG, GPR87, SERPINB7, OXCT1, HERC3,
ERBB3, WDR11, SYNGAP1, MAPK6, IL36G, VPS45, MAN2B1, GSAP, TSPAN6, CTLA4, DHRS1, ZNF260, ZNF862, GSTA4, ZKSCAN1, DHX32, KRT17, NNT, ETHE1, ZDHHC6, IFI6, CPSF4, METTL3, ZBTB32, NISCH,
TFEC, STARD5, RABL6, PEA15, MINDY3, DGKA, AURKC, SULT2B1, TBX21, ZNF750, ATP6V1D, UBE3C, FDXR, P4HTM, ATP8B4, CEMIP2, CSTA, CREG1, BHLHE40, ZMAT3, MPPE1, CYTH1, EPHA2, CROT, MICA,
GM2A, ATP2C1, KLF4, RPL29, CPLANE1, POLD4, EMP1, REEP2, TYR, KRT9, OCLN, PLBD1, ZNF212, MTCL1, DNAJC24, PGAP4, CAPN3, EML2, SESN1, CRNN, MTA2, MYO18A, RNF41, CWC25, CSAD,
RRAGB, MYCBP, SMPDL3A, CEPT1, FAM131B, TRIM25, BCL2L14, RALGPS1, BIRC7, PSG3, DGKG

Decreased expression (143):
- UBE2C (ubiquitin conjugating enzyme E2 C)
- THAP11 (THAP domain containing 11)
- CCNB2 (cyclin B2)
- PLK1 (polo like kinase 1)
- CDK4 (cyclin dependent kinase 4)
- DDIT4 (DNA damage inducible transcript 4)
- PSRC1 (proline and serine rich coiled-coil 1)
- CDC20 (cell division cycle 20)
- RUVBL1 (RuvB like AAA ATPase 1)
- LBR (lamin B receptor)
- RPN1 (ribophorin I)
- STXBP2 (syntaxin binding protein 2)
- AURKA (aurora kinase A)
- PUF60 (poly(U) binding splicing factor 60)
- TATDN2 (TatD DNase domain containing 2)
- TKT (transketolase)
- ATF5 (activating transcription factor 5)
- G3BP1 (G3BP stress granule assembly factor 1)
- NUP93 (nucleoporin 93)
- KIF20A (kinesin family member 20A)
- CENPA (centromere protein A)
- SQSTM1 (sequestosome 1)
- CD320 (CD320 molecule)
- DYNLT3 (dynein light chain Tctex-type 3)
- RCC1 (regulator of chromosome condensation 1)
- AIMP2 (aminoacyl tRNA synthetase complex interacting multifunctional protein 2)
- HSPBP1 (HSPA (Hsp70) binding protein 1)
- NCAPD2 (non-SMC condensin I complex subunit D2)
- HSPD1 (heat shock protein family D (Hsp60) member 1)
- ENOPH1 (enolase-phosphatase 1)
- EXOSC4 (exosome component 4)
- PSMG1 (proteasome assembly chaperone 1)
- LPGAT1 (lysophosphatidylglycerol acyltransferase 1)
- GLB1L2 (galactosidase beta 1 like 2)
- USP22 (ubiquitin specific peptidase 22)
- CDKN1B (cyclin dependent kinase inhibitor 1B)
- EPCAM (epithelial cell adhesion molecule)
- KIF14 (kinesin family member 14)
- SRMS (src-related kinase lacking C-terminal regulatory tyrosine and N-terminal myristylation sites)
- CHMP6 (charged multivesicular body protein 6)
- TRIM28 (tripartite motif containing 28)
- POLDIP2 (DNA polymerase delta interacting protein 2)
- ZW10 (zw10 kinetochore protein)
- AHSA1 (activator of HSP90 ATPase activity 1)
- RALY (RALY heterogeneous nuclear ribonucleoprotein)
- KIF4A (kinesin family member 4A)
- PARP1 (poly(ADP-ribose) polymerase 1)
- HMMR (hyaluronan mediated motility receptor)
- SMARCC1 (SWI/SNF related BAF chromatin remodeling complex subunit C1)
- KARS1 (lysyl-tRNA synthetase 1)
- DEPDC1 (DEP domain containing 1)
- TTK (TTK protein kinase)
- CDC25B (cell division cycle 25B)
- NGRN (neugrin, neurite outgrowth associated)
- CDCA4 (cell division cycle associated 4)
- HNRNPM (heterogeneous nuclear ribonucleoprotein M)
- RPIA (ribose 5-phosphate isomerase A)
- PSMC4 (proteasome 26S subunit, ATPase 4)
- HJURP (Holliday junction recognition protein)
- TP53BP2 (tumor protein p53 binding protein 2)
- BIRC5 (baculoviral IAP repeat containing 5)
- PAK1IP1 (PAK1 interacting protein 1)
- IRAK1 (interleukin 1 receptor associated kinase 1)
- KDM3A (lysine demethylase 3A)
- CTNNAL1 (catenin alpha like 1)
- KIFBP (kinesin family binding protein)
- EIF3B (eukaryotic translation initiation factor 3 subunit B)
- AHCY (adenosylhomocysteinase)
- CBR3 (carbonyl reductase 3)
- CDCA3 (cell division cycle associated 3)
- TUFM (Tu translation elongation factor, mitochondrial)
- PPP2R3C (protein phosphatase 2 regulatory subunit B''gamma)
- MALT1 (MALT1 paracaspase)
- CTDSP2 (CTD small phosphatase 2)
- CARM1 (coactivator associated arginine methyltransferase 1)
- LSM5 (LSM5 homolog, U6 small nuclear RNA and mRNA degradation associated)
- ALG3 (ALG3 alpha-1,3- mannosyltransferase)
- BID (BH3 interacting domain death agonist)
- RNASE7 (ribonuclease A family member 7)
- TBC1D16 (TBC1 domain family member 16)
- TWNK (twinkle mtDNA helicase)
- SF3A2 (splicing factor 3a subunit 2)
- NTHL1 (nth like DNA glycosylase 1)
- CCT6A (chaperonin containing TCP1 subunit 6A)
- IMP4 (IMP U3 small nucleolar ribonucleoprotein 4)
- KIFC1 (kinesin family member C1)
- CDCA8 (cell division cycle associated 8)
- MAD2L1BP (MAD2L1 binding protein)
- HMGB2 (high mobility group box 2)
- SUMF2 (sulfatase modifying factor 2)
- IARS2 (isoleucyl-tRNA synthetase 2, mitochondrial)
- TOMM34 (translocase of outer mitochondrial membrane 34)
- TPX2 (TPX2 microtubule nucleation factor)
- DDX42 (DEAD-box helicase 42)
- NANS (N-acetylneuraminate synthase)
- CEBPZ (CCAAT enhancer binding protein zeta)
- CTPS2 (CTP synthase 2)
- CDK5RAP1 (CDK5RAP1 mitochondrial tRNA methylthiotransferase)
- PSMB1 (proteasome 20S subunit beta 1)
- TM9SF3 (transmembrane 9 superfamily member 3)
- ZNF580 (zinc finger protein 580)
- RAB20 (RAB20, member RAS oncogene family)
- NDC80 (NDC80 kinetochore complex component)
- CIRBP (cold inducible RNA binding protein)
- AAR2 (AAR2 splicing factor)
- MTERF3 (mitochondrial transcription termination factor 3)
- NUDC (nuclear distribution C, dynein complex regulator)
- SMARCD2 (SWI/SNF related BAF chromatin remodeling complex subunit D2)
- EXOSC5 (exosome component 5)
- HSP90AB1 (heat shock protein 90 alpha family class B member 1)
- PDCL3 (phosducin like 3)
- LOC112694756 (uncharaterized LOC112694756)
- SPC25 (SPC25 component of NDC80 kinetochore complex)
- ISLR (immunoglobulin superfamily containing leucine rich repeat)
- CDKN3 (cyclin dependent kinase inhibitor 3)
- ACOD1 (aconitate decarboxylase 1)
- PIMREG (PICALM interacting mitotic regulator)
- NPM3 (nucleophosmin/nucleoplasmin 3)
- AATF (apoptosis antagonizing transcription factor)
- ATIC (5-aminoimidazole-4-carboxamide ribonucleotide formyltransferase/IMP cyclohydrolase)
- GGT5 (gamma-glutamyltransferase 5)
- CYCS (cytochrome c, somatic)
- NAXD (NAD(P)HX dehydratase)
- MAP1S (microtubule associated protein 1S)
- ECT2 (epithelial cell transforming 2)
- ISOC1 (isochorismatase domain containing 1)
- RBM42 (RNA binding motif protein 42)
- ERAL1 (Era like 12S mitochondrial rRNA chaperone 1)
- SLC4A1AP (solute carrier family 4 member 1 adaptor protein)
- EBAG9 (estrogen receptor binding site associated antigen 9)
- MRPL37 (mitochondrial ribosomal protein L37)
- SMARCB1 (SWI/SNF related BAF chromatin remodeling complex subunit B1)
- UBQLN2 (ubiquilin 2)
- ANP32B (acidic nuclear phosphoprotein 32 family member B)
- BASP1 (brain abundant membrane attached signal protein 1)
- OSBPL11 (oxysterol binding protein like 11)
- PSMC5 (proteasome 26S subunit, ATPase 5)
- DBNDD2 (dysbindin domain containing 2)
- MTFR1 (mitochondrial fission regulator 1)
- TACC3 (transforming acidic coiled-coil containing protein 3)
- CIAPIN1 (cytokine induced apoptosis inhibitor 1)
- BYSL (bystin like)
- ACOT2 (acyl-CoA thioesterase 2)
